Gene list: MCF7 DANUSERTIB 1ΜM 24H
Species: Homo sapiens
Database: Enrichr library Sciplex Drug Perturbation Signatures 2025
Set type: genes differentially expressed after treatment with a drug or compound
Resource: https://jaspar.elixir.no/

Up-regulated or higher (497):
AAK1, ABAT, ABCC5, ABHD2, ABHD3, ACBD6, ACER2, ACSL3, ACTN4, ACYP2, AEBP2, AFF4, AGPAT3, AGR2, AK3, ALCAM, ALKBH5, AMFR, ANAPC16, ANKMY1, APMAP, ARFGEF1, ARHGAP12, ARHGAP24, ARHGEF3,
ARMH4, ARPP19, ASCC3, ASTN2, ATG7, ATOSA, ATP2B1, ATP5F1E, ATP6AP1, ATP6V0E1, ATP6V1C1, ATRX, ATXN1, ATXN7L1, AVL9, B3GALNT2, BABAM2, BACE1, BAG1, BASP1, BAZ1A, BAZ2A, BBS9, BCAS3, BCAS4,
BICD1, BRAF, BRWD1, BSDC1, BTBD7, CADM1, CASK, CBFA2T2, CCDC170, CCDC91, CCNT1, CCS, CCSER1, CD151, CD81, CDC14A, CDC42BPB, CDC73, CDH18, CDK13, CDK19, CELSR1, CEMIP2, CEP95, CEPT1,
CFH, CLDN3, CLDN4, CLDN7, CLIP1, CLPTM1, CMBL, CNOT1, CNOT4, CNOT6, COBL, COG7, CORO1B, COX5B, COX6C, CPNE3, CRADD, CSNK2A2, CST3, CTSD, CUX1, CYB561, CYTH1, DCDC2, DDHD1,
DDI2, DECR1, DENND4C, DENND5B, DIP2A, DLG5, DNAJA1, DNAJB6, DNMBP, DOCK8, DPP8, DZIP3, EEF1A2, EID1, EIF4G3, ELAPOR1, ELL, ELP2, EMB, ENOX2, ENSA, EP400, EPB41L5, ERGIC1, ESR1,
ETFA, EVL, EYA3, FAM107B, FAM174B, FAM222B, FARP1, FBH1, FBXW7, FBXW8, FERMT2, FGF13, FIGN, FLNB, FOXA1, FOXP1, FRYL, FUT8, FXYD3, GATA3, GATAD2B, GBE1, GCC2, GCH1, GLCCI1,
GLTP, GNGT1, GOLM2, GPC6, GPHRA, GPR107, GPRC5A, GRB2, GREB1, GREB1L, GRIK5, GRN, GRTP1, GSN, H2AC6, H2BC5, H2BC8, HELZ2, HERC1, HID1, HRNR, HS3ST3A1, HS6ST1, HSPA4, HSPB1,
IGFBP4, IMMP1L, IMMP2L, INTS10, IP6K2, ITPRID2, JAK2, KATNIP, KDELR2, KDM2A, KDM4B, KIAA0232, KIAA0319L, KIAA1217, KIDINS220, KLF3, KLHL8, KMT2E, KRT8, KSR1, LARGE1, LARP4, LDAH, LLGL2, LNPEP,
LOC112694756, LRBA, LRP10, LTBP1, LUC7L, LUC7L3, LURAP1L, LYPD6, LYPD6B, MALRD1, MAML3, MANBA, MAP3K13, MAP4K5, MAPK3, MAPK8, MAPK8IP3, MAPKAP1, MARCHF1, MARK2, MARK3, MAST4, MBNL1, MCC, MDGA2,
MDM2, MED13, MIA2, MLPH, MOCOS, MON2, MORF4L2, MRPL21, MSI2, MTG2, MTSS1, MVP, MXD4, MYL6, MYLIP, MYO16, MYO5C, MYO6, MYOF, N4BP2L2, NAA25, NAV1, NBEAL1, NCOA3, NCOR2,
NDUFAF6, NECAB1, NEDD4L, NFAT5, NHERF1, NHSL3, NINJ1, NIPAL2, NMD3, NPAS3, NSD1, NT5C2, OAZ1, OGA, OGDH, OLA1, OPHN1, OSBPL10, OSTM1, P4HA1, PABPC1, PAPSS2, PATJ, PBX1, PCMTD1,
PDCD4, PDE4C, PERP, PHC3, PHF21A, PICALM, PIK3C2A, PIK3CB, PIP5K1A, PKIB, PLCB1, PLD3, PLEKHA5, PLXDC2, POC1B, POLR2A, PPDPF, PPHLN1, PPM1D, PPP1R12B, PPP2R2A, PPP2R2D, PRDX1, PREX1, PRKCA,
PRPF8, PRSS23, PSD3, PSMA3, PSMA5, PSMD5, PSMD6, PSMG2, PTPRG, R3HDM1, RAB10, RAB3GAP2, RAB6A, RABEP1, RAD23B, RASGRP1, RB1CC1, RBM33, RBM47, RBM6, RBPJ, RDX, REEP3, REEP5, REV3L,
RFX3, RGS17, RGS6, RHOC, RHOD, RMND1, RNF216, RPL15, RPL18, RPL19, RPL23, RPL23A, RPL28, RPL3, RPL31, RPL35A, RPL37A, RPL7L1, RPS11, RPS17, RPS29, RPS5, RPS6KB1, RPS9, RREB1,
RRM2B, RSL24D1, RYK, S100A11, SAMD12, SBF2, SCAF11, SCAMP2, SCARB2, SDC4, SECISBP2L, SEMA5A, SERP1, SESN1, SFTPA2, SFXN4, SGCG, SH3BP5, SH3YL1, SIPA1L3, SKP1, SLC12A9, SLC24A3, SLC25A13, SLC25A29,
SLC2A10, SLC30A9, SLC35F5, SLC39A9, SLC9A2, SLFN5, SLTM, SMARCA4, SMIM14, SMURF2, SNX6, SOS1, SP100, SPAST, SPATS2L, SPG21, SPOPL, SPPL2A, SPTSSB, SRGAP1, ST3GAL1, STAG2, STAM2, STARD10, STARD13,
STAT3, STK38, STOX2, STRBP, STRN3, SYNGAP1, SYTL2, SYTL4, TANC1, TAOK1, TAOK3, TAPBP, TASOR2, TBC1D9, TBCK, TBL1XR1, TBX2, TCEAL6, TCF12, TEAD1, TFAP2A, TFF1, TFF3, THADA, THSD4,
TIGAR, TLE5, TM7SF2, TMC4, TMED2, TMEM117, TMEM147, TMEM184B, TMEM248, TMEM267, TMEM50A, TNRC18, TOM1L1, TOM1L2, TPD52, TRA2A, TRIM28, TRIM37, TSC22D1, TSC22D2, TSPAN5, TTC6, TTC7A, TXN2, UBA1,
UBA52, UBC, UBE2H, UBE2Q2, UBE3C, UBQLN1, UBR3, UBR5, UGDH, ULK1, USP13, USP15, USP34, USP40, USP48, USP8, USP9X, UST, VDAC1, VGLL4, VKORC1L1, VPS13C, VTI1A, WDFY3, WDR20,
WDR33, WDR44, WDR59, WWP1, YLPM1, YWHAE, ZC3H4, ZCCHC7, ZFAND3, ZFHX3, ZFR, ZFYVE27, ZIC1, ZKSCAN1, ZMAT3, ZNF207, ZNF260, ZNF281, ZNF609, ZNF706, ZNF804B, ZSWIM5

Down-regulated or lower (498):
AARS1, ABCB9, ABHD18, ABR, ACTG1, ACTN1, ACTR2, ADCY1, ADCY9, ADGRG6, ADGRV1, ADIPOR2, ADNP, ADRM1, AIFM1, AK1, AKAP10, AMZ1, ANKRD11, ANLN, ANP32B, AOPEP, APBB2, APOD, APPBP2,
ARB2A, AREG, ARTN, ASAP1, ASAP2, ASPM, ASXL2, ATAD2, ATP9A, AURKA, B4GALT1, BARD1, BAZ1B, BCAR3, BCL7C, BCLAF1, BLM, BMERB1, BMP7, BMPR1A, BPTF, BRCA1, BRCA2, BRD2, BRI3BP,
BRIP1, CA12, CACNG4, CADPS2, CALM2, CALR, CALU, CAMK1D, CAMSAP2, CANX, CAPZB, CASP8AP2, CBX5, CCDC14, CCDC18, CCND1, CCT3, CDC42SE2, CDCA2, CDCA4, CDK5RAP2, CDV3, CENPE, CENPF, CENPP,
CEP192, CEP350, CEP55, CFDP1, CHD8, CIZ1, CKAP5, CLASP1, CLIC4, CLSTN2, CMC2, CMIP, COG5, COL18A1, CREB1, CSE1L, CYRIB, DAAM1, DAG1, DCAF7, DCAKD, DCBLD2, DDX5, DEK, DENND1A,
DGKH, DHCR7, DIAPH3, DIP2C, DLG1, DNAJB14, DNAJC1, DNMT1, DPH6, DPP3, DPP9, DSG2, DSPP, DYNC1H1, DYNC2I2, DYRK1A, E2F7, ECE1, ECPAS, EEF1A1, EEF1D, EEIG2, EFL1, EIF3E, EIF4G1,
EIF4G2, ELOF1, EMP2, ENO1, ENOSF1, EPHA4, EPS15, ERBB4, ERI3, ERMP1, EVPL, EXOC5, FAF1, FAM120A, FANCA, FANCC, FANCI, FBXL17, FBXL18, FDPS, FGF12, FIRRM, FLNA, FUS, FZR1,
GALNT6, GAPDH, GDI2, GFRA1, GINM1, GNA13, GOLGA2, GOLGB1, GPATCH2, GPR153, GRHL2, GSE1, GSTCD, GSTO2, GTF2IRD1, GUSB, H1-10, H3-3B, H4C3, HACD2, HCFC1, HDLBP, HEATR6, HELLS, HIP1,
HIPK2, HM13, HMCN1, HMGB1, HNRNPA1, HNRNPC, HNRNPF, HNRNPU, HNRNPUL1, HOOK2, HP1BP3, HSP90AB1, HSP90B1, HUWE1, ICMT, IFI6, IGFBP5, INPP4B, INSR, IQANK1, IQGAP1, IREB2, ISG15, ISG20L2, ITGB3BP,
ITGB4, ITGB6, JARID2, JMJD1C, JUN, JUP, KIF11, KIF13A, KIF23, KIF4A, KMT2A, KNL1, KPNA2, KPNA6, KPNB1, KRT18, KRT19, KRT80, KYNU, LAMA5, LDLR, LDLRAD4, LITAF, LMNB1, LPP,
LRIF1, LRP8, LRSAM1, MACC1, MACF1, MACROD2, MAGI3, MAGT1, MAP3K1, MAP3K20, MAP4, MAPK14, MASTL, MCM3AP, MCM4, MCU, MELK, MICAL3, MIDEAS, MIS18BP1, MKI67, MMS22L, MPHOSPH9, MPP2, MRTO4,
MTCL2, MTDH, MTHFD1, MTHFD1L, MTMR4, MYADM, MYBL1, MYH10, MYH9, MYO5A, N4BP3, NACA, NALF1, NCAPD2, NCAPG2, NCKAP5, NCOA2, NEBL, NHP2, NHSL1, NIN, NOTCH2, NPM1, NRBP1, NRCAM,
NRG3, NSD2, NTN1, NUCKS1, NUP107, NUP153, NUP210, NUSAP1, PACSIN2, PAICS, PARD3, PARD6B, PAWR, PBX3, PCBP3, PCNT, PCSK6, PDIA6, PDXK, PER3, PFKFB3, PFKL, PFN1, PHB1, PHIP,
PIEZO1, PKN2, PLEC, PMEPA1, POGZ, POLA2, POLE, POLK, POLR1A, POTEF, PPA2, PPFIA1, PPP2R5E, PPP4R3A, PRAG1, PRC1, PRDX5, PRKCE, PRKDC, PRLR, PRMT1, PROC, PRP4K, PRR11, PRRC2B,
PRRC2C, PSMA7, PTK2, PTMA, PTPN1, PTPN11, PTPRK, PTPRS, PUM1, QKI, QSER1, R3HDM2, RAB31, RAB40C, RAD21, RAD51B, RAD9A, RALGPS2, RALY, RASSF8, RBL1, RBM25, RBM3, RERE, REST,
RFC2, RFWD3, RHOBTB3, RLF, RNASE1, RNASE12, RNASE3, RNF213, RNF24, RPL30, RPL35, RPLP2, RPN1, RPRD2, RPS19, RPS2, RPS3, RPS4X, RPS6, RPS8, RRM1, RSF1, RSRC1, SAPCD2, SASH1,
SCAI, SCD, SCUBE2, SEC11A, SEL1L, SEMA3B, SENP1, SERBP1, SERINC5, SERPINA3, SETX, SF3B3, SFPQ, SIKE1, SIL1, SKA2, SKA3, SLC19A1, SLC20A2, SLC25A25, SLC38A2, SLC39A6, SLC7A1, SLC7A5, SLF2,
SMAD3, SMC4, SMG1, SMYD3, SNX29, SON, SOX4, SPIDR, SPTAN1, SPTLC2, SRPK1, SRRM1, SRRM2, SSH1, STIL, SULF2, SUPT16H, SYCP2, SYNE2, SYT12, TACC3, TAF15, TAF4, TAGLN2, TANC2,
TBCD, TCF7L2, TCOF1, TENM3, TEX2, TGFB2, TIAL1, TIAM1, TIMELESS, TK1, TLK2, TM9SF4, TMCC1, TMEM131L, TMEM150C, TMOD3, TMPO, TMPRSS4, TMSB10, TOB2, TOMM70, TOP1, TOP2A, TOPBP1, TP53,
TPI1, TPM3, TPR, TPT1, TPX2, TRERF1, TRIP11, TRPS1, TRRAP, TSEN2, TTC3, TTLL10, TUBA1B, TUBB, TUBD1, UACA, UBE4B, UBTF, UCK2, USP14, USP25, UTRN, VAC14, VAPB, VAV3,
VDAC2, VMP1, VPS53, WDHD1, WWOX, XBP1, XKR6, XPO1, XPO5, XRCC5, YWHAQ, ZFP36L1, ZFP36L2, ZFP64, ZMYND11, ZMYND8, ZNF217, ZNF367, ZNF638, ZNF654, ZNF91, ZNRF3, ZRANB3
